Gene list: LJP006 PC3 24H-geldanamycin-3.33
Species: Homo sapiens
Database: Enrichr library LINCS L1000 Chem Pert
Set type: genes differentially expressed after treatment with a drug or compound
Resource: https://clue.io/

Up-regulated or higher (80):
ACBD3, ADGRG2, AURKA, AUTS2, AVPI1, BAG3, BAZ2B, BHLHE41, C1QB, CCL19, CCNB1IP1, CCNB2, CD14, CD200, CDK7, CHI3L2, CNPY3, CTH, CXCL13, CXCL9, DDIT4, DNAJB1, DNAJB6, EFEMP1, EMX2,
ENPP2, EPAS1, FAM171A1, FLRT2, FXR1, GAB2, HERPUD1, HSP90B1, HSPA1A, HSPA5, HSPA6, HSPH1, ID4, IGF2BP2, IGHMBP2, ITM2A, KLK5, LGALS8, LUC7L3, MSLN, MT1M, MTUS1, MUC16, NEDD9, NFAT5,
NFKBIB, P4HA2, PDE4D, PON3, PRRC1, PRUNE1, QPRT, RAB11FIP2, RAPGEF2, RARRES1, RGCC, S100P, SCGB2A1, SELENOP, SERPINA3, SERPINH1, SGK1, SLC39A14, SLPI, SMNDC1, SPEN, STOM, TCF4, TENT5A, TGFBI,
TLE4, TMEM87A, TSKU, UTP14C, VSIG4

Down-regulated or lower (90):
DUSP6, ABHD17A, BRCA1, DUSP1, FANCI, EREG, INSIG1, POLD4, WNT5A, CDC45, AMIGO2, NREP, TM7SF2, CD36, TCN1, LIG1, BTG1, PAQR4, RFC2, CDC6, MTCL1, CD9, DDB2, RMI1, SLC6A8,
PCSK6, PPBP, COL1A1, TUBB2A, HBB, SLC37A4, KLF2, MCM5, SNAP25, TNFRSF21, SERPINE2, TUBA1A, MAGEA12, YWHAZ, CEP15, TGFA, MCM7, APPBP2, ALDOC, ETV1, PPIF, C6orf62, SFN, DTL, PLAT,
SOX4, GINS1, MYBL2, RAD51C, PRIM1, AMDHD2, ZNF652, TPD52, CCNE2, CCDC85B, MARCKSL1, CD24, ATAD2, MMP1, CENPU, MCM6, HMGA2, MYBL1, CDKN1A, SPAG4, PHLDA1, IER3, AK4, S100A2, HES1,
REG1A, CALML4, MAGEA3, IL1B, CDC7, MAGEA6, TMEM158, DDX3Y, GINS2, RPL37A, BNIP3, NQO1, CALML3, GREM1, VCAN
